Organism: Homo sapiens
Source: Enrichr library Table Mining of CRISPR Studies
Set type: hits from tables of published CRISPR screens

Genes (19):
ACTG1 ACTR2 ANXA1 ANXA5 CD9 GAPDH GLYCAM1 H1-1 H4C8 HSPA8 INSL3 MYH10 MYH9 MYL6 MYO1B PRPH TPM1 TUBB2B WNT4

Gene list: Podocan bind species identification protein, PMC6692459 (Table3)
Study: PMC6692459
